# LJP008 A549 24H-entinostat-0.12

Organism: Homo sapiens
Source: Enrichr library LINCS L1000 Chem Pert
Set type: genes differentially expressed after treatment with a drug or compound
Resource: https://clue.io/

Up-regulated or higher (14):
- SYT1 (synaptotagmin 1)
- S100A9 (S100 calcium binding protein A9)
- RGS2 (regulator of G protein signaling 2)
- GPRC5B (G protein-coupled receptor class C group 5 member B)
- CRABP2 (cellular retinoic acid binding protein 2)
- FHL1 (four and a half LIM domains 1)
- AKAP12 (A-kinase anchoring protein 12)
- EMP1 (epithelial membrane protein 1)
- YWHAE (tyrosine 3-monooxygenase/tryptophan 5-monooxygenase activation protein epsilon)
- TMEM45A (transmembrane protein 45A)
- PTPRO (protein tyrosine phosphatase receptor type O)
- CHI3L1 (chitinase 3 like 1)
- PTN (pleiotrophin)
- HILPDA (hypoxia inducible lipid droplet associated)

Down-regulated or lower (2):
- KAT6B (lysine acetyltransferase 6B)
- OBSL1 (obscurin like cytoskeletal adaptor 1)
